Organism: Homo sapiens
Source: Harmonizome dataset Tahoe Therapeutics Tahoe 100M Perturbation Atlas
Set type: drug perturbation
Association: gene-drug perturbation associations by differential expression of gene following drug perturbation
Measurement: gene expression by RNA-seq

Increased expression (100):
- HSP90AA1 (heat shock protein 90 alpha family class A member 1)
- SLC12A2 (solute carrier family 12 member 2)
- TPT1 (tumor protein, translationally-controlled 1)
- HSPA8 (heat shock protein family A (Hsp70) member 8)
- RPS12 (ribosomal protein S12)
- CD55 (CD55 molecule (Cromer blood group))
- ATP1B1 (ATPase Na+/K+ transporting subunit beta 1)
- ONECUT3 (one cut homeobox 3)
- PDE4D (phosphodiesterase 4D)
- MYO1E (myosin IE)
- SPTBN1 (spectrin beta, non-erythrocytic 1)
- FHIT (fragile histidine triad diadenosine triphosphatase)
- ACTG1 (actin gamma 1)
- EGFR (epidermal growth factor receptor)
- CALM2 (calmodulin 2)
- H1-0 (H1.0 linker histone)
- EXT1 (exostosin glycosyltransferase 1)
- CEACAM5 (CEA cell adhesion molecule 5)
- RPLP2 (ribosomal protein lateral stalk subunit P2)
- HNRNPA2B1 (heterogeneous nuclear ribonucleoprotein A2/B1)
- DNAJA1 (DnaJ heat shock protein family (Hsp40) member A1)
- RPS27A (ribosomal protein S27a)
- PARD3B (par-3 family cell polarity regulator beta)
- MUC13 (mucin 13, cell surface associated)
- PPP3CA (protein phosphatase 3 catalytic subunit alpha)
- HIVEP2 (HIVEP zinc finger 2)
- ZC3HAV1 (zinc finger CCCH-type containing, antiviral 1)
- RPS8 (ribosomal protein S8)
- IMMP2L (inner mitochondrial membrane peptidase subunit 2)
- LOC102724023 (glutamine amidotransferase class 1 domain containing 3B)
- RPS6 (ribosomal protein S6)
- DST (dystonin)
- RPS17 (ribosomal protein S17)
- CADPS (calcium dependent secretion activator)
- IFIT2 (interferon induced protein with tetratricopeptide repeats 2)
- RIGI (RNA sensor RIG-I)
- CEMIP (cell migration inducing hyaluronidase 1)
- SPTAN1 (spectrin alpha, non-erythrocytic 1)
- ITGA2 (integrin subunit alpha 2)
- CRIM1 (cysteine rich transmembrane BMP regulator 1)
- RAD51B (RAD51 paralog B)
- CCSER1 (coiled-coil serine rich protein 1)
- YWHAB (tyrosine 3-monooxygenase/tryptophan 5-monooxygenase activation protein beta)
- LURAP1L (leucine rich adaptor protein 1 like)
- SLCO1B3-SLCO1B7 (SLCO1B3-SLCO1B7 readthrough)
- PTPRG (protein tyrosine phosphatase receptor type G)
- RPL38 (ribosomal protein L38)
- KLF5 (KLF transcription factor 5)
- PCDH9 (protocadherin 9)
- GULP1 (GULP PTB domain containing engulfment adaptor 1)
- HSPH1 (heat shock protein family H (Hsp110) member 1)
- TRAPPC9 (trafficking protein particle complex subunit 9)
- ZBTB20 (zinc finger and BTB domain containing 20)
- CALM1 (calmodulin 1)
- SRRM2 (serine/arginine repetitive matrix 2)
- SMC1A (structural maintenance of chromosomes 1A)
- MTAP (methylthioadenosine phosphorylase)
- MKI67 (marker of proliferation Ki-67)
- SQSTM1 (sequestosome 1)
- SOX9 (SRY-box transcription factor 9)
- VCL (vinculin)
- AKAP12 (A-kinase anchoring protein 12)
- EEF1A1 (eukaryotic translation elongation factor 1 alpha 1)
- FOXP1 (forkhead box P1)
- B4GALNT3 (beta-1,4-N-acetyl-galactosaminyltransferase 3)
- WWOX (WW domain containing oxidoreductase)
- PDE10A (phosphodiesterase 10A)
- RPL36A (ribosomal protein L36a)
- IFIT3 (interferon induced protein with tetratricopeptide repeats 3)
- ALCAM (activated leukocyte cell adhesion molecule)
- CCND1 (cyclin D1)
- RPL9 (ribosomal protein L9)
- PDZD8 (PDZ domain containing 8)
- EIF4G3 (eukaryotic translation initiation factor 4 gamma 3)
- DDX5 (DEAD-box helicase 5)
- DCBLD2 (discoidin, CUB and LCCL domain containing 2)
- H1-4 (H1.4 linker histone, cluster member)
- SET (SET nuclear proto-oncogene)
- EXOC4 (exocyst complex component 4)
- BMAL2 (basic helix-loop-helix ARNT like 2)
- FLNA (filamin A)
- STAT1 (signal transducer and activator of transcription 1)
- DOCK1 (dedicator of cytokinesis 1)
- NCEH1 (neutral cholesterol ester hydrolase 1)
- SYNE2 (spectrin repeat containing nuclear envelope protein 2)
- ASB4 (ankyrin repeat and SOCS box containing 4)
- PARP14 (poly(ADP-ribose) polymerase family member 14)
- MARCHF3 (membrane associated ring-CH-type finger 3)
- TGFBR3 (transforming growth factor beta receptor 3)
- OASL (2'-5'-oligoadenylate synthetase like)
- RPL37A (ribosomal protein L37a)
- SSU72 (SSU72 homolog, RNA polymerase II CTD phosphatase)
- CD44 (CD44 molecule (IN blood group))
- HSPE1 (heat shock protein family E (Hsp10) member 1)
- SAMD5 (sterile alpha motif domain containing 5)
- SP100 (SP100 nuclear body protein)
- DDX60 (DExD/H-box helicase 60)
- RPL26 (ribosomal protein L26)
- TMSB4X (thymosin beta 4 X-linked)
- TUBA1B (tubulin alpha 1b)

Decreased expression (100):
- HSPA5 (heat shock protein family A (Hsp70) member 5)
- GAPDH (glyceraldehyde-3-phosphate dehydrogenase)
- MUC6 (mucin 6, oligomeric mucus/gel-forming (gene/pseudogene))
- PABPC1 (poly(A) binding protein cytoplasmic 1)
- GOLGA4 (golgin A4)
- NDRG1 (N-myc downstream regulated 1)
- ANXA2 (annexin A2)
- RBPJ (recombination signal binding protein for immunoglobulin kappa J region)
- ITGA6 (integrin subunit alpha 6)
- SLC7A11 (solute carrier family 7 member 11)
- FTH1 (ferritin heavy chain 1)
- TXNIP (thioredoxin interacting protein)
- LDHA (lactate dehydrogenase A)
- FAM13A (family with sequence similarity 13 member A)
- P4HA1 (prolyl 4-hydroxylase subunit alpha 1)
- ESYT2 (extended synaptotagmin 2)
- ZFAND3 (zinc finger AN1-type containing 3)
- NCOR1 (nuclear receptor corepressor 1)
- RNF145 (ring finger protein 145)
- TNFRSF10B (TNF receptor superfamily member 10b)
- GFPT1 (glutamine--fructose-6-phosphate transaminase 1)
- MED13L (mediator complex subunit 13L)
- BIRC6 (baculoviral IAP repeat containing 6)
- MDM2 (MDM2 proto-oncogene)
- FLNB (filamin B)
- UBA6 (ubiquitin like modifier activating enzyme 6)
- HMGA1 (high mobility group AT-hook 1)
- RAB1A (RAB1A, member RAS oncogene family)
- SEC31A (SEC31 homolog A, COPII component)
- SETD5 (SET domain containing 5)
- SCD (stearoyl-CoA desaturase)
- WDR45B (WD repeat domain 45B)
- EZR (ezrin)
- PPP2R2A (protein phosphatase 2 regulatory subunit Balpha)
- PTEN (phosphatase and tensin homolog)
- PHLDA1 (pleckstrin homology like domain family A member 1)
- RBM39 (RNA binding motif protein 39)
- FBXW7 (F-box and WD repeat domain containing 7)
- HSP90B1 (heat shock protein 90 beta family member 1)
- IARS1 (isoleucyl-tRNA synthetase 1)
- MBNL2 (muscleblind like splicing regulator 2)
- INSIG1 (insulin induced gene 1)
- S100P (S100 calcium binding protein P)
- AGAP1 (ArfGAP with GTPase domain, ankyrin repeat and PH domain 1)
- MON2 (MON2 regulator of endosome-to-Golgi trafficking)
- CCNY (cyclin Y)
- LOC112694756 (uncharaterized LOC112694756)
- P4HB (prolyl 4-hydroxylase subunit beta)
- GARS1 (glycyl-tRNA synthetase 1)
- GDF15 (growth differentiation factor 15)
- GPHN (gephyrin)
- WAC (WW domain containing adaptor with coiled-coil)
- TTC3 (tetratricopeptide repeat domain 3)
- ERO1A (endoplasmic reticulum oxidoreductase 1 alpha)
- RAB3GAP1 (RAB3 GTPase activating protein catalytic subunit 1)
- HSD17B12 (hydroxysteroid 17-beta dehydrogenase 12)
- TMSB10 (thymosin beta 10)
- CD46 (CD46 molecule)
- PGK1 (phosphoglycerate kinase 1)
- SBF2 (SET binding factor 2)
- FNBP1L (formin binding protein 1 like)
- OGA (O-GlcNAcase)
- ANKRD17 (ankyrin repeat domain 17)
- FNDC3B (fibronectin type III domain containing 3B)
- MMAB (metabolism of cobalamin associated B)
- GSK3B (glycogen synthase kinase 3 beta)
- BCAT1 (branched chain amino acid transaminase 1)
- CALB1 (calbindin 1)
- DSCAM (DS cell adhesion molecule)
- SREBF2 (sterol regulatory element binding transcription factor 2)
- COG5 (component of oligomeric golgi complex 5)
- HSPD1 (heat shock protein family D (Hsp60) member 1)
- COPA (coat protein complex I subunit alpha)
- ANKRD11 (ankyrin repeat domain 11)
- GPRC5A (G protein-coupled receptor class C group 5 member A)
- PPARG (peroxisome proliferator activated receptor gamma)
- MUC5AC (mucin 5AC, oligomeric mucus/gel-forming)
- GCC2 (GRIP and coiled-coil domain containing 2)
- USP3 (ubiquitin specific peptidase 3)
- GLG1 (golgi glycoprotein 1)
- EXOC1 (exocyst complex component 1)
- RAB6A (RAB6A, member RAS oncogene family)
- KDM3A (lysine demethylase 3A)
- TFG (trafficking from ER to golgi regulator)
- AP3B1 (adaptor related protein complex 3 subunit beta 1)
- FHIP1A (FHF complex subunit HOOK interacting protein 1A)
- ZMYM2 (zinc finger MYM-type containing 2)
- PAN3 (poly(A) specific ribonuclease subunit PAN3)
- APBB2 (amyloid beta precursor protein binding family B member 2)
- NFIA (nuclear factor I A)
- ZNF292 (zinc finger protein 292)
- DDIT4 (DNA damage inducible transcript 4)
- STRN3 (striatin 3)
- EPS8 (EGFR pathway substrate 8, signaling adaptor)
- MED13 (mediator complex subunit 13)
- MUC17 (mucin 17, cell surface associated)
- PERP (p53 apoptosis effector related to PMP22)
- BTBD9 (BTB domain containing 9)
- ITGB4 (integrin subunit beta 4)
- CNOT1 (CCR4-NOT transcription complex subunit 1)

Gene list: HI-TOPK-032_LS 180
HI-TOPK-032 perturbation in LS 180 cell line (Tahoe Therapeutics)
